pizotifen-5072
Homo sapiens, Harmonizome dataset CMAP Signatures of Differentially Expressed Genes for Small Molecules

Set type: small molecule perturbation
Association: gene-small molecule associations by differential expression of gene following small molecule perturbation
Measurement: gene expression by microarray

Increased expression (99):
AMIGO2, ASTN2, BIRC3, C1orf116, CASQ2, CCL8, CCN1, CCNO, CD4, CDH15, CEACAM5, CFP, CHAC1, CLDN17, COBLL1, CREBZF, CXCL1, CXCL2, CXCL8, CYLD, CYTH1, DCSTAMP, DDIT3, DDIT4, DNAJB9,
DNAJC3, ERO1B, FGFR1, GABBR2, GABPB1-IT1, GPM6B, HAMP, HDAC9, HEG1, HERPUD1, ICAM1, ICOSLG, IL32, IL6, IL7R, INHBA, JAG1, KANSL1L, KCNAB1, KDM4B, LCAT, LILRB3, LINC00115, LINC00597, MAN1A2,
MBD2, MFHAS1, MMP13, MTHFR, MTSS2, NEK1, NFKBIA, NOTCH3, NR4A1, NR4A2, NRP2, NUPR1, ONECUT2, PDGFA, PHLDB1, PIK3C3, PLEKHF1, PSORS1C1, PTGS2, PTP4A3, PTPRH, PTX3, PVT1, RAPGEF2, RELB,
RNF126P1, RYR1, SAA3P, SEMA7A, SERPINB2, SLC12A5, SLC16A7, SLC5A2, SMAD6, SPACA9, SRSF7, STC2, SUPT20H, SYN2, TGFB2, TNFAIP3, TNIP1, TRIB3, TRIM29, UBA6, UBA7, ZFPL1, ZNF287, ZNF3

Decreased expression (98):
- AP1G2 (adaptor related protein complex 1 subunit gamma 2)
- NT5C (5', 3'-nucleotidase, cytosolic)
- TUT1 (terminal uridylyl transferase 1, U6 snRNA-specific)
- RAB4B (RAB4B, member RAS oncogene family)
- NFKBIL1 (NFKB inhibitor like 1)
- CNN1 (calponin 1)
- CHKB (choline kinase beta)
- NDP (norrin cystine knot growth factor NDP)
- GPX2 (glutathione peroxidase 2)
- RAB3IL1 (RAB3A interacting protein like 1)
- CRYBA2 (crystallin beta A2)
- CPEB1 (cytoplasmic polyadenylation element binding protein 1)
- PRKCE (protein kinase C epsilon)
- CNIH3 (cornichon family AMPA receptor auxiliary protein 3)
- RASSF8 (Ras association domain family member 8)
- EDIL3 (EGF like and discoidin domains 3)
- ALKBH4 (alkB homolog 4, lysine demethylase)
- PARD6A (par-6 family cell polarity regulator alpha)
- BBS1 (Bardet-Biedl syndrome 1)
- XYLT2 (xylosyltransferase 2)
- PRR4 (proline rich 4)
- NCS1 (neuronal calcium sensor 1)
- ZFHX3 (zinc finger homeobox 3)
- BACH2 (BACH transcriptional regulator 2)
- APOLD1 (apolipoprotein L domain containing 1)
- CCP110 (centriolar coiled-coil protein 110)
- USP5 (ubiquitin specific peptidase 5)
- ZNF141 (zinc finger protein 141)
- TMEM53 (transmembrane protein 53)
- CAPN15 (calpain 15)
- NBEAL2 (neurobeachin like 2)
- EN1 (engrailed homeobox 1)
- ABCB8 (ATP binding cassette subfamily B member 8)
- MOB3B (MOB kinase activator 3B)
- MON1B (MON1 vesicular trafficking associated B)
- FGD1 (FYVE, RhoGEF and PH domain containing 1)
- KLHL3 (kelch like family member 3)
- GRAMD1B (GRAM domain containing 1B)
- CCDC25 (coiled-coil domain containing 25)
- RHOBTB2 (Rho related BTB domain containing 2)
- AK5 (adenylate kinase 5)
- SLC18A2 (solute carrier family 18 member A2)
- FOXN2 (forkhead box N2)
- FRS3 (fibroblast growth factor receptor substrate 3)
- EXO1 (exonuclease 1)
- PER3 (period circadian regulator 3)
- CYP7B1 (cytochrome P450 family 7 subfamily B member 1)
- DPF3 (double PHD fingers 3)
- SPATA7 (spermatogenesis associated 7)
- PPL (periplakin)
- STIM1 (stromal interaction molecule 1)
- ERCC5 (ERCC excision repair 5, endonuclease)
- ANXA10 (annexin A10)
- SLC3A1 (solute carrier family 3 member 1)
- PSME3IP1 (proteasome activator subunit 3 interacting protein 1)
- TMEM132A (transmembrane protein 132A)
- NDRG4 (NDRG family member 4)
- KATNIP (katanin interacting protein)
- HSD17B2 (hydroxysteroid 17-beta dehydrogenase 2)
- BCKDHA (branched chain keto acid dehydrogenase E1 subunit alpha)
- ETNK2 (ethanolamine kinase 2)
- SYTL2 (synaptotagmin like 2)
- AXIN1 (axin 1)
- SLC14A1 (solute carrier family 14 member 1 (Kidd blood group))
- CLN6 (CLN6 transmembrane ER protein)
- BAHD1 (bromo adjacent homology domain containing 1)
- GLS2 (glutaminase 2)
- ST20 (suppressor of tumorigenicity 20)
- ZSCAN2 (zinc finger and SCAN domain containing 2)
- GNL1 (G protein nucleolar 1)
- PLEKHA6 (pleckstrin homology domain containing A6)
- KCNN4 (potassium calcium-activated channel subfamily N member 4)
- SEMA4D (semaphorin 4D)
- ITPKB (inositol-trisphosphate 3-kinase B)
- CYP39A1 (cytochrome P450 family 39 subfamily A member 1)
- TMEM212 (transmembrane protein 212)
- C22orf46P (chromosome 22 open reading frame 46, pseudogene)
- SMPD2 (sphingomyelin phosphodiesterase 2)
- LOC730101 (uncharacterized LOC730101)
- SH3TC2 (SH3 domain and tetratricopeptide repeats 2)
- PLCD1 (phospholipase C delta 1)
- SPTBN2 (spectrin beta, non-erythrocytic 2)
- SLC25A40 (solute carrier family 25 member 40)
- PALMD (palmdelphin)
- TUBA1A (tubulin alpha 1a)
- GNA14 (G protein subunit alpha 14)
- BEX1 (brain expressed X-linked 1)
- LOC257152
- P3H4 (prolyl 3-hydroxylase family member 4 (inactive))
- RFNG (RFNG O-fucosylpeptide 3-beta-N-acetylglucosaminyltransferase)
- TRMT1L (tRNA methyltransferase 1L)
- CREB5 (cAMP responsive element binding protein 5)
- IMPDH1 (inosine monophosphate dehydrogenase 1)
- NOD1 (nucleotide binding oligomerization domain containing 1)
- RPL23AP32 (ribosomal protein L23a pseudogene 32)
- GTF2H2B (general transcription factor IIH subunit 2B (pseudogene))
- ZNF254 (zinc finger protein 254)
- SLC4A8 (solute carrier family 4 member 8)
